Gene list: CPC018 HT29 6H-nsc 3852-10.0
Species: Homo sapiens
Database: Enrichr library LINCS L1000 Chem Pert
Set type: genes differentially expressed after treatment with a drug or compound
Resource: https://clue.io/

Up-regulated or higher (46):
AASS ACO2 ADA ADSS2 AGER ALDOB APOE BAP1 BCL2 CAPZA2 CCL17 CHMP1B CNPPD1 CREB3L1 DAP DR1 ENTPD4 EPS8 ERGIC3 GPC1 HSPH1 INVS ITGA5 ITGB3 KLHL21
NPBWR2 NPEPL1 NR2F6 PKLR PKP3 PMP22 PMPCA PNLIPRP2 POLD4 PRX PTK2B RARB RPL18 RREB1 SERPINB13 SH3BP5 SOX11 ST3GAL6 UBQLN2 VIPAS39 VWA7

Down-regulated or lower (31):
- PLCB3 (phospholipase C beta 3)
- DAXX (death domain associated protein)
- NOS3 (nitric oxide synthase 3)
- PYGL (glycogen phosphorylase L)
- ANKRD2 (ankyrin repeat domain 2)
- RPN1 (ribophorin I)
- ATP6V1D (ATPase H+ transporting V1 subunit D)
- ABCC6 (ATP binding cassette subfamily C member 6)
- AURKA (aurora kinase A)
- GATA3 (GATA binding protein 3)
- OXCT1 (3-oxoacid CoA-transferase 1)
- CD84 (CD84 molecule)
- CAPNS1 (calpain small subunit 1)
- FNDC3A (fibronectin type III domain containing 3A)
- ARNT (aryl hydrocarbon receptor nuclear translocator)
- CHIC2 (cysteine rich hydrophobic domain 2)
- PRUNE1 (prune exopolyphosphatase 1)
- CCL5 (C-C motif chemokine ligand 5)
- NOX1 (NADPH oxidase 1)
- CASP10 (caspase 10)
- EHMT1 (euchromatic histone lysine methyltransferase 1)
- STAT5B (signal transducer and activator of transcription 5B)
- FAM184A (family with sequence similarity 184 member A)
- CD86 (CD86 molecule)
- BTN3A1 (butyrophilin subfamily 3 member A1)
- CD47 (CD47 molecule)
- EGFR (epidermal growth factor receptor)
- ASB1 (ankyrin repeat and SOCS box containing 1)
- HROB (homologous recombination factor with OB-fold)
- CDK16 (cyclin dependent kinase 16)
- CLN3 (CLN3 lysosomal/endosomal transmembrane protein, battenin)
